Organism: Homo sapiens
Source: CM4AI KOLF21J CRISPRi Gene Perturbation Atlas, Harmonizome

Up-regulated genes (225):
ABCG5, ACRBP, ADRA2A, AGT, AIDA, AIPL1, ALG10B, AMN, AOX1, ARHGAP20, ARL14EPL, ARRDC5, ART3, ASPA, ATAD3A, AVP, AWAT1, BORCS6, C13orf46, C1orf141, C20orf144, C22orf15, C5AR2, C7, C7orf57,
CACNB2, CALR3, CARD18, CASTOR2, CCDC163, CCDC167, CCDC170, CCN5, CCN6, CD160, CD68, CDC34, CENPX, CFAP53, CHL1, CHRFAM7A, CIMIP4, CLEC17A, CLRN2, COL6A5, CRIPTO, CTAGE9, CTSF, CTXND1, CYB5B,
CYP7A1, DCLK1, DCT, DLG3, DNAH10, DPRX, DRD1, EDN2, EFCAB3, EGR2, ELAVL4, EPGN, FAIM2, FAM151A, FAM90A12, FBXO40, FCRLB, FEM1B, FGF21, FHIP2A, FOXA2, FOXC2, FOXP2, FPGS, GATA4,
GBX2, GCGR, GCKR, GCNT3, GJA3, GPAT2, GPATCH8, GPRASP2, GRIN1, GSTT4, HAO2, HCRT, HRG, HSD3B7, HSPB7, IAPP, IDI2, IER5L, IFI44, IFT22, IL11RA, IL22RA2, IL23R, IL9R, INCA1,
INHBC, IPO8, IRX5, ISL2, KCNH3, KCNK9, KDM8, KIF2C, KIN, LAMP3, LCN10, LCN8, LGALS7B, LGALS9, LILRA6, LIME1, LIPF, LIPM, LITAFD, LOC122526780, LOC124900192, LOC124902436, LRRC71, LRRN4, MAEL,
MAG, MAL, MANEA, MAP1LC3C, MAP3K19, MARCOL, MCMBP, MDFIC2, MEIS2, MFAP4, MLN, MMADHC, MORN5, MPL, MSANTD5, MSC, MSMP, MST1, MUSK, MYO1G, NAT14, NCBP2L, NCKAP1, NDST4, NLRC4,
NLRP3, NMBR, NOTUM, NPDC1, ODAPH, OR13G1, OR1F1, OR2A1, OR4D2, OR4D9, OR56B2, PCDHGA2, PDCD1, PI4K2A, PIK3R3, PLEK2, POFUT1, PPM1N, PTGER1, RASL11A, RFC1, RGPD3, RNF145, RNF8, ROPN1L,
S100A16, SAA1, SELE, SH2D1A, SLC2A2, SLC44A4, SLCO1B3, SLF2, SLX1A, SMDT1, SNN, SP5, SPAG11B, SPATA31H1, SPDEF, SPINT4, SRD5A3, STRA8, TAF1D, TAF9B, TBX15, TBX21, TCF21, TDRD9, TEKT1,
TEKT5, TIE1, TIGD3, TKTL1, TMEM132D, TMEM158, TMEM176B, TMEM68, TNFSF18, TOMM20L, TPH1, TPRG1, TRPC5OS, TRPC7, TSGA10IP, TUBA3E, TVP23B, UBQLNL, UGT1A8, UMODL1, UPP2, VSX1, ZC2HC1B, ZNF623, ZNF835

Silenced gene: NUDT3
